Organism: Mus musculus
Source: KEA3, kinase perturbations GEO library
Content: genes that change after a single kinase is perturbed (GEO study)

Genes (205):
1700001N15Rik, 1700010N08Rik, 1700016B15Rik, Armh2, 1700020N18Rik, 1700026D11Rik, Cfap95, 1700041B01Rik, 1700052I22Rik, 2010320O07Rik, 2300002M23Rik, 2900017G11Rik, 3021401L19Rik, 4921527H02Rik, 4930403O15Rik, Fimp1, 4930452L12Rik, 4930535F04Rik, 4930557B06Rik, 4931419H13Rik, 4932414J04Rik, 5430427M07Rik, 5830420C07Rik, 6030422H21Rik, 6030440G07Rik,
6430550D23Rik, 8030476L19Rik, 8030498B09Rik, 9130227L01Rik, 9330154J02Rik, Aadacl4fm1, 9530083O12Rik, A130009I22Rik, A330041J22Rik, A630072L19Rik, A830019P07Rik, A830021M18Rik, Adcy8, Adgrf2, Agr2, Aldh3a1, Alkal2, Alx1, Amd2, Atoh7, Avp, B830004H01Rik, B930068K11Rik, BC022713, Zfp607b,
C330026H20Rik, Calm4, Capn11, Cdh17, Cdh23, Chst5, Ciart, Cnr1, Cntnap5c, Corin, Cpa5, Crb2, Crxos, D030020J04Rik, D230021J17Rik, Dkk1, Dlx1, Dlx6, Dnase2b, Dppa1, Dppa3, Drd1, Elf3, Eno4, Erfe,
Fam120c, Fam181a, Fat2, Fbxl12os, Fgf17, Foxn4, Gbx2, Gdf11, Gjd4, Glra1, Glra2, Gm2861, Gm4793, Gm6639, Gpc5, Gpr26, Gsta3, H1f6, H2-M10.4, Hsd11b2, Hyls1, Irgc, Iyd, Katnal2, Kcna4,
Kcnb2, Klra22, Krt71, Lce1h, Lep, Lgals2, Lmln, LOC102632645, LOC102633867, LOC102639102, LOC624549, Mageb16, Magef1, Map3k7cl, Mlc1, Mptx1, Mslnl, Myh13, Myo5c, Myt1, Naip1, Neu2, Nkpd1, Nlrp4a, Nlrp4f,
Npy6r, Nr2e1, Or10ag53, Or4a74, Or4k51, Or10j3b, Or4d6, Or5b120, Or5ac21, Or8k41, Or10x4, Or1j12, Or2r11, Or5p1, Or5p70, Or8u8, Or52d1, Or52x1, Or6c5c, Or7g21, Or7g31, Or7g35, Or7h8, Or10d4c, Or5g29,
Orm2, Orm3, Otop1, Ovch2, P2ry12, Pabpc6, Plac8l1, Plekhd1os, Pnmt, Pnpla3, Prss21, Pudp, Ralgapb, Rbbp6, Rel, Rnf133, Rprm, Rtp2, Scd1, Six2, Slc17a1, Slc22a19, Slc25a25, Slc30a3, Slc44a4,
Slc5a2, Slitrk1, Speer4d, St6galnac1, Stk25, Sult1c2, Svs5, Sycp3, Syt13, Tacstd2, Tdrkh, Thumpd1, Tll1, Tns4, Tspear, Ube2u, Ucn, Ugt2b1, Upp2, Usmg2, Utp14b, Uts2b, Vmn1r148, Vmn1r230, Vmn1r32,
Vmn1r41, Wdr64, Xlr3c, Zmynd10, Zyg11a

Set: AKT1 KNOCKOUT MOUSE GSE39699 SAMPLE 1977
